Gene set: LIVF001-019
Species: Homo sapiens
Database: Enrichr library LINCS L1000 Chem Pert Consensus Sigs
Set type: genes differentially expressed after treatment with a drug or compound
Resource: https://maayanlab.cloud/sigcom-lincs/#/Download

Up-regulated or higher (248):
MAB21L2, KCTD12, AMIGO2, ADIPOR2, RAD51C, RTN2, MEP1A, GFOD1, ITGAV, PON3, CCN3, VSNL1, STMN2, RFTN1, ERBB4, TRIM37, RPS4Y1, PLCB4, ANGPT1, ITGAM, SRRM2, APOLD1, ARHGDIB, E2F2, TNFRSF10B,
TMEM164, CALCRL, PCNA, FBN1, CASP7, SRGAP3, IL33R, LILRA4, RBBP7, S100A6, ANPEP, MYL12A, NFKBIA, APOC1, CD99, ADIRF, OBSL1, TLR4, DDAH1, CERK, NFIB, CYTL1, MANSC1, LMCD1, CCL17,
CPS1, PLSCR4, PROCR, SLC17A7, PSMB8, DKK1, ARHGAP26, COLEC12, LGALS3, LRRN3, PARP6, TM4SF1, TSPAN7, KDM3A, MYB, CCL2, TENT5A, FCER2, FAM107A, NOVA1, CLCA1, AADAC, AKR7A2, CD1B, DERA,
STK38L, SNRPB, APOE, LSS, MSLN, MAMLD1, DPYSL3, MAB21L1, DNAJC12, SNAP25, PRTN3, SPP1, NEK3, CRIM1, SSR1, MEF2C, SLC25A13, DCTN4, COL21A1, ING4, LY75, APOBEC1, FANCL, SRSF5, TMOD1,
PYCARD, SULF1, GLCE, NTRK2, MPP1, ABCC8, TKTL1, ALOX5AP, SFTPA2, PDGFD, CYP4B1, SYT1, TSPAN6, THBD, FABP4, ADI1, FAR2, ARHGAP29, TFF3, CDH1, CCL8, SCG2, HS3ST3A1, LDOC1, RAB31,
HACD3, NPR3, TMPRSS3, APOA1, MICAL2, FDPS, STUB1, CHGB, ATP10B, MFAP2, SOX9, FBP1, PELI2, SELENBP1, NPY1R, HMGCS1, COL1A2, SEC24D, PFDN4, HLX, ANOS1, MYBPC1, MAP7, EPS8, IGSF1,
GSTA1, RAPGEF5, CNTN1, NEFH, PTGS1, CDH17, AQP9, APOC2, RAB4A, CNIH4, MRPS16, RASA1, SPINK1, EDNRB, IFITM1, PRPF4, SERPINI1, GATA6, SLC2A3, TREM1, IFI44, KCNJ16, FGL1, VTCN1, COX7A2,
CDH13, ADGRL4, DCUN1D4, VAV3, PSTPIP2, COL3A1, SMARCD2, NDRG4, ATP8A1, POLB, MGP, KRT20, VIL1, SFTPB, DLG5, FABP1, SHC1, SLC27A3, POLR1D, PAPSS2, MT1M, DEFA5, YES1, TXNIP, PTPRE,
LGALS8, KCNE4, NRIP3, SLC39A6, IL17RB, ELOVL5, RGS4, ESM1, USP7, ESR1, PLCB3, GBP1, RAC2, CHI3L1, CDKN1B, DNAJB6, ATF5, RNF43, UBAP2, DOK5, FGR, WIF1, RPL10, AKR1C3, UBB,
SST, CYBRD1, TGFBR3, CDH2, POSTN, SORT1, LGALS4, LAP3, SRSF1, DMBT1, G3BP1, LGR5, EFNB2, CHP2, EDF1, ACSL5, GPA33, NCF2, HDGFL3, PRSS21, EPB41L3, ABCG2, METTL22

Down-regulated or lower (246):
PLA2G2A C1R PDZK1IP1 SLPI ZSCAN18 SKAP2 TSPAN1 IFRD2 CADM1 REXO2 MALL RIPK4 GRB14 NDUFAF1 ID1 MAN1C1 FOXD1 MMP7 GPM6B SFN ZNF281 AHNAK2 LBP TMEM45A PTGER4
C1S TMEM176B NUSAP1 STEAP3 STK39 CXCL9 MXRA7 ARHGAP32 TGFB1I1 COBLL1 ST6GAL1 KRT15 SERINC5 GULP1 FGFR3 SYNE1 AQP3 KMT2A TIMP3 ZNF264 RAI14 HDAC9 ITM2C HK1 CEACAM6
PI3 AEBP1 DAB2 UST RHOBTB3 TNFAIP8 USP4 PDE9A ARHGAP15 LYZ CA2 KDSR FBXO11 EPHX1 NNMT F13A1 BICC1 ATP6V0E2 SDC1 LRRC15 S100A8 ACAD8 MZB1 NKX3-1 GZMK
TPSB2 RGS17 ID3 CREB1 MET AMOTL2 GPX1 TUBB2A BACH2 EHD4 KLF9 CTSH ITGA6 AP2A2 PRR15L ALDH7A1 TRIM29 CD69 ERBIN AKAP12 P2RX5 LMO2 KLF6 PKIG JUNB
ACTN1 CAMK2N1 CAST NRN1 CTSB CCNE1 NCOA1 FCGBP IL13RA2 CRNN ISG20 UCP2 MAGEA3 PIAS3 LTF PHLDA3 TNFRSF21 NT5DC2 SEMA4D SERPINB3 PTPN3 PFKP GUCY1A1 TNS3 DLD
COL6A1 ADM IQCE TNC IDH2 PSCA DUSP3 CPM MMP10 KANK2 SERPINB4 LEF1 MOXD1 NINJ1 KLF13 CXCL14 TPSAB1 DCN TLE1 NMU MYLK CPVL S100A9 COL6A2 DHRS3
SERPINF1 ZC3H12A TCTN1 S100A7 ANXA1 ANP32E EMP3 GDF15 RHOB PLPP3 GATM PDP1 IGFBP6 STAT1 KRT7 IRS1 IGFBP4 ADGRG2 GADD45B BEX4 HTRA1 HOMER1 S100B SFRP4 JAM3
GOLM1 TMEM106B HS3ST1 MCUB BPHL SOBP ID2 CLDN8 AKIRIN1 POU2AF1 PIM2 TRIB2 TGFB1 MSANTD2 SLC2A10 CTSK SOD2 PJA1 FKBP1B S100P CEACAM5 ATF3 MBP SERPINB5 CYBA
BIN1 SPINK5 HOXB13 EZR NRCAM RUNX3 TWIST1 CRISP3 LBH KLF2 PRKAR2B NR2F2 SPON2 FSTL1 BAD TPBG MLLT11 STAB1 PTER MGLL SPARCL1 PPP1R1A BLNK CCL19 IRF8
BRD3OS CLCA2 WWC1 FABP5 KCNS3 RRS1 MTCL1 SLC4A4 SLC3A1 ASRGL1 EIF5A HSD17B11 MITF CCN2 BNC2 CRK GLTP EVL TACSTD2 OLFML2B ADRB2
